BRD-K24263752
Homo sapiens, Harmonizome dataset LINCS L1000 CMAP Chemical Perturbation Consensus Signatures

Set type: small molecule perturbation
Association: gene-small molecule associations by differential expression of gene following small molecule perturbation
Measurement: gene expression by L1000 assay

Increased expression (303):
SCCPDH, MN1, RPS25, TMSB10, RPL12, RPSA, EXPH5, APLP2, ETFA, ANO10, BCAS4, MRC2, RPLP0, CDHR1, HTATIP2, TRH, CBLC, GRIA1, SHB, NSMF, RPIA, RPL30, RPA4, STK25, OLA1,
RPL22, CLIC3, RPS11, GCM1, ULK4, CORO7, NME1, BRWD1, RPL27, HSD17B2, SERTAD3, RRM1, BDH1, UNC93B1, PLEK2, TACR3, PIP5K1B, RPL38, TUBB6, FGR, RGS14, DISC1, FOXI1, ENOPH1, PSD4,
PJA1, FCHO1, RBCK1, COLGALT1, ESRRA, LINC03124, TMEM259, ADCY9, CSNK2A1, TNFSF9, KISS1, IMPA2, ZNF606, EPHB6, CPLANE1, DSE, BMP5, OR1A2, TMEM74B, RAB40B, MNMIP1, HSD3B1, GRHL2, SPTLC2, PSMG1,
RALA, SERPINE1, IL18, TRAK2, TSPAN32, RPS3A, NUP210, SH3GLB2, RAB17, TM4SF5, MXRA7, SYK, ZDHHC3, ZNF702P, KIF17, RPL8, ZNF787, TOP6BL, ATP2C2, RPS16, IGBP1, INTS8, SERHL2, MTMR11, ABCC3,
ARL4D, TMEM8B, NRGN, TBX4, SORL1, PPP6C, YWHAZ, BAZ2B, PVT1, KLK10, TCEA1, LZTS3, RPL31, OPLAH, RTCA, RPS19, MED4, RPS15A, ANOS1, PUS1, PNPLA4, TMSB4Y, PHF11, RHBDF2, MTDH,
NDUFA10, KLK8, ARSD, CD70, OSBPL3, ZPR1, SF3B1, RPL17, EEF1A1, PILRB, ARHGAP4, RASSF7, GRK2, SGCA, ARL8B, CCNB1IP1, HRAS, HBB, TNNI3K, LIMD2, SOX4, TSC22D4, ETS2, GUCY1B2, SPI1,
RIDA, CA11, COL21A1, UQCRB, CA2, HTR1E, AKAP8L, MCM6, DNASE1L2, PMAIP1, CHODL, ALX3, CDK10, ABCA12, CCL1, XPO1, GPR88, PDYN, ENC1, RPS4X, S100G, TRAF2, PBX3, FRMD1, ANKRD40,
ITGA9, EZR, P2RY2, RPL18, MAP3K9, ANP32E, HTR3B, CACNG3, TPRA1, PPP2R3B, FTL, ME1, DCPS, PGF, IL13, GALNT3, BMP4, RBM38, GABPB1, HKDC1, SIRT7, ZNF468, ELMO3, RPS2, AKAP1,
CPQ, EIF3E, CC2D1A, TMEM59L, LINC00588, MARK2, FLNC, NSFL1C, EI24, CEACAM5, RCBTB1, RPL37, CALCRL, CAPN10, ZNF217, RPL28, DOCK6, MSLN, CDH13, GPR31, DNASE1, IL15, SEC61A2, IL5, INF2,
RAB14, FAM30A, TPSD1, IDUA, ATP6V1B1, IL17RB, PABPC3, LAMP5, PPP6R1, UROS, C2CD2L, ZDHHC13, NBEAL2, COG4, FUT2, DSC1, DHX34, L3MBTL1, FGF18, NUDT3, ACTC1, LGALS1, AGPAT2, SLC16A3, AZIN1,
ITGAV, SERBP1, NCR3, MAN2C1, SLC25A15, SYN1, PDZD7, PPP2R1A, SCRIB, SUPT16H, ZNF350, ZSCAN31, KAZN, SKI, NMU, GABRE, FOXD3, HAND2, CNNM4, MYO1A, SLC17A4, AKAP17A, HSDL2, CALCR, TUBA4A,
RPS29, PIN1P1, DDX50, NUP155, IPO5, FGF22, LAMA3, BMP7, SLURP1, KIF21B, ARHGEF1, PCDHA6, EMID1, ACAA2, GAS6, DENND1C, KLK14, MROH7, SYMPK, GCNT4, TESK1, ADISSP, ST6GALNAC4, TBCA, OMG,
CAPZA1, CDS1, PPP1R13L

Decreased expression (274):
PIK3R3, LUZP2, CLPS, DRC9, PSME3IP1, TRIT1, PNLIP, ROPN1B, SPHK2, SIRPG, RERGL, SSR2, CTRB2, DENND5B, TXNDC15, CDK12, MXRA8, EPS8L1, BMP8A, IAPP, ITFG1, UBE2J1, BTN2A2, DPF3, LANCL2,
NUP214, FOXE3, HOXD9, PDSS2, RIPOR2, CSN1S1, DIDO1, FBXL14, GIMAP5, CSN2, MSH3, DDX42, ARL3, TARBP2, CASC3, ABHD6, CTRC, NDUFB2-AS1, BTN3A2, SYNRG, ADI1, HAUS5, GARRE1, CSN3, GDF5,
SDHAF3, CNPY2, FNTA, MITF, NRN1, SREBF1, LALBA, FRK, TSPYL4, GINS3, POLQ, TYW1, DUSP26, CCR5, CTDSP2, SIGLEC15, BBIP1, LINC00115, STAT3, BEX3, OGFOD2, OLAH, ASB7, MARK1, ACOT13,
PTCD1, ITGA2, MSRB1, PIK3C3, GLA, CTSK, HES1, MFAP3, CPA1, NR2F1, KAT6B, TRIM27, SLC4A1AP, INPP1, PDHX, CHTOP, LEPROT, CUBN, KIF18A, MYLK, ABCA11P, IFT22, WASF3, CNOT2, MON1B,
SLC13A3, CDC5L, PCCB, EXOSC10, ECHDC1, BCL9, CEP63, WBP11, SEC61G, BEX1, PTPRO, NSMCE4A, AGK, NAIP, MEOX1, MRPL22, GSTA3, PSMD12, CELA2B, PEF1, KLF12, CREB3L2, KNTC1, KCNH6, RAB36,
ZBTB39, SLC7A6, CAB39, MRPL39, DHDDS, TEX41, CELA3B, CAND1, BRCA1, NCAPG2, SMIM2, ING3, CELA2A, PCDH17, UFD1, RARS1, SF3B5, BRD8, BRS3, PITPNC1, AOC3, GSTT2, MOCS2, TMEM212, CYB561,
POU4F2, INTS7, PDCD4, IQCH, NUP205, DNAJC16, RAD51B, IL1B, ATP2C1, PNISR, ATXN7L3B, ELOB, CXXC4, PRPSAP2, INTS13, BMERB1, CSTF2, SRSF4, SELP, GYG2, ATXN2, PUM1, GPR4, VWA5A, FEZ2,
INCENP, SERPINF1, CCL17, USP16, APOBEC3B, FAM186A, DDX52, NECAP1, PINK1, RNPS1, SCGB2A2, CCL19, SOX10, QDPR, CLCN5, TRNAU1AP, ST3GAL6, CD28, JMJD4, GRM8, POLR1C, FYB1, LYRM2, TPMT, SRBD1,
ETV1, GNPDA1, SALL1, ZNF672, CEP97, MCCC2, AKIRIN1, TXLNA, C10orf95, GNS, ZNF804A, FAIM, MFAP1, MSL1, DSN1, S100B, EMC6, SIRT6, KLHL1, MSRA, GOLPH3L, NUDT1, MERTK, SORD, MAGEA11,
LPAR3, ZNF232, BMP2K, TBC1D15, TRMO, RAG1, IFT140, LAGE3, ST8SIA1, DYRK2, APIP, OLFM4, CBY1, RASA4, A2M, TTC19, CUZD1, ZBTB40, ACKR1, RAD51, LY96, SOCS5, NEU3, MED1, ERAP2,
SAXO6, TRPM3, ARHGAP24, CELP, RNGTT, FAM50B, PSMB10, DGCR11, PPP1R8, PROX1, MYL6, GPNMB, SLC35G2, GGNBP2, IFT38, ELF5, PUS7L, COQ7, HDAC3, ARG2, NANS, IFFO1, KCNK3, LOC100130331
